LY-2584702 (tosylate salt)_SNU-1
Homo sapiens, Harmonizome dataset Tahoe Therapeutics Tahoe 100M Perturbation Atlas

LY-2584702 (tosylate salt) perturbation in SNU-1 cell line (Tahoe Therapeutics)

Set type: drug perturbation
Association: gene-drug perturbation associations by differential expression of gene following drug perturbation
Measurement: gene expression by RNA-seq

Increased expression (100):
- PDE4D (phosphodiesterase 4D)
- PDE4B (phosphodiesterase 4B)
- HDAC9 (histone deacetylase 9)
- NFAT5 (nuclear factor of activated T cells 5)
- B3GALT1 (beta-1,3-galactosyltransferase 1)
- SOX6 (SRY-box transcription factor 6)
- ANXA1 (annexin A1)
- BMP10 (bone morphogenetic protein 10)
- VCL (vinculin)
- PKM (pyruvate kinase M1/2)
- FOXP1 (forkhead box P1)
- EGFR (epidermal growth factor receptor)
- AHNAK (AHNAK nucleoprotein)
- TJP1 (tight junction protein 1)
- EEF1A1 (eukaryotic translation elongation factor 1 alpha 1)
- GLI3 (GLI family zinc finger 3)
- EZR (ezrin)
- GSE1 (Gse1 coiled-coil protein)
- MKI67 (marker of proliferation Ki-67)
- RBMS3 (RNA binding motif single stranded interacting protein 3)
- TMEM65 (transmembrane protein 65)
- GLI2 (GLI family zinc finger 2)
- NBEA (neurobeachin)
- PRG2 (proteoglycan 2, pro eosinophil major basic protein)
- MYO5C (myosin VC)
- DPYD (dihydropyrimidine dehydrogenase)
- ADAM10 (ADAM metallopeptidase domain 10)
- FER1L6 (fer-1 like family member 6)
- CYB5B (cytochrome b5 type B)
- FLNB (filamin B)
- LPP (LIM domain containing preferred translocation partner in lipoma)
- TTC28 (tetratricopeptide repeat domain 28)
- DIAPH3 (diaphanous related formin 3)
- SEPTIN9 (septin 9)
- SPTAN1 (spectrin alpha, non-erythrocytic 1)
- ZBTB38 (zinc finger and BTB domain containing 38)
- MACF1 (microtubule actin crosslinking factor 1)
- PYGB (glycogen phosphorylase B)
- ZNF438 (zinc finger protein 438)
- ZNF608 (zinc finger protein 608)
- SLC38A2 (solute carrier family 38 member 2)
- SPATS2L (spermatogenesis associated serine rich 2 like)
- PDGFC (platelet derived growth factor C)
- CRIM1 (cysteine rich transmembrane BMP regulator 1)
- SPTBN1 (spectrin beta, non-erythrocytic 1)
- RPL3 (ribosomal protein L3)
- CCND1 (cyclin D1)
- AGAP1 (ArfGAP with GTPase domain, ankyrin repeat and PH domain 1)
- SHC1 (SHC adaptor protein 1)
- TXNRD1 (thioredoxin reductase 1)
- HEG1 (heart development protein with EGF like domains 1)
- TUBB4B (tubulin beta 4B class IVb)
- IMMP2L (inner mitochondrial membrane peptidase subunit 2)
- RPS6KA3 (ribosomal protein S6 kinase A3)
- PRKDC (protein kinase, DNA-activated, catalytic subunit)
- SDK1 (sidekick cell adhesion molecule 1)
- XKR6 (XK related 6)
- ARL4C (ARF like GTPase 4C)
- SYNE2 (spectrin repeat containing nuclear envelope protein 2)
- DUSP4 (dual specificity phosphatase 4)
- FAT1 (FAT atypical cadherin 1)
- RAB27B (RAB27B, member RAS oncogene family)
- CUX1 (cut like homeobox 1)
- PPM1L (protein phosphatase, Mg2+/Mn2+ dependent 1L)
- HNRNPA1 (heterogeneous nuclear ribonucleoprotein A1)
- PRUNE2 (prune homolog 2 with BCH domain)
- MYH9 (myosin heavy chain 9)
- LOC102724023 (glutamine amidotransferase class 1 domain containing 3B)
- TM4SF1 (transmembrane 4 L six family member 1)
- ZMIZ1 (zinc finger MIZ-type containing 1)
- SP100 (SP100 nuclear body protein)
- ASH1L (ASH1 like histone lysine methyltransferase)
- EIF4G2 (eukaryotic translation initiation factor 4 gamma 2)
- ITGA10 (integrin subunit alpha 10)
- INPP4B (inositol polyphosphate-4-phosphatase type II B)
- TCF7L2 (transcription factor 7 like 2)
- NAV2 (neuron navigator 2)
- DYNC1H1 (dynein cytoplasmic 1 heavy chain 1)
- SAMD4A (sterile alpha motif domain containing 4A)
- GBE1 (1,4-alpha-glucan branching enzyme 1)
- ZEB1 (zinc finger E-box binding homeobox 1)
- TEAD1 (TEA domain transcription factor 1)
- SRRM2 (serine/arginine repetitive matrix 2)
- BMP2K (BMP2 inducible kinase)
- FER (FER tyrosine kinase)
- MYO5A (myosin VA)
- RPL7A (ribosomal protein L7a)
- FAM91A1 (family with sequence similarity 91 member A1)
- TSC22D1 (TSC22 domain family member 1)
- SMC4 (structural maintenance of chromosomes 4)
- VTI1A (vesicle transport through interaction with t-SNAREs 1A)
- MACROD2 (mono-ADP ribosylhydrolase 2)
- MYOF (myoferlin)
- ZNF638 (zinc finger protein 638)
- SON (SON DNA and RNA binding protein)
- EFNA5 (ephrin A5)
- DLG1 (discs large MAGUK scaffold protein 1)
- CENPF (centromere protein F)
- PKP4 (plakophilin 4)
- TGFBR3 (transforming growth factor beta receptor 3)

Decreased expression (100):
HSPA5, HSP90B1, ERO1A, ZNF292, GARS1, PTMA, NAMPT, S100A6, GOLGA4, PNISR, RBPJ, TMSB4X, TFG, RPL35A, TPT1, CDC73, RBM39, KMT2E, HSP90AB1, KDM3A, RNF145, QKI, RPL13A, MON2, EIF1,
ACBD3, PFN1, LDHA, GNAS, SYNCRIP, PDIA6, UBA6, ZCCHC7, EIF4A2, UBE2D3, NOP58, P4HB, TTC3, SSBP2, HSPD1, PJA2, SERPINB1, SRP54, IARS1, RAB1A, OGA, NUP58, COG5, ACTG1, TAF1D,
ELOVL5, ROCK1, TRA2A, CNOT2, RSRC2, COPA, RSL1D1, CASC3, ARID4B, TAX1BP1, ANK2, EIF2S2, XPO1, RLF, TOMM20, PTBP2, CAMKMT, GSK3B, NUCKS1, BRWD1, PABPC1, PHIP, CD55, CANX, RPL34,
MATR3, PREPL, SEC23A, GAPDH, SLC7A11, KMT2C, LCORL, SF3B1, GORASP2, NEMF, CCNL1, RAD21, UBP1, FAM13A, HIF1A, RARS1, RNMT, USP15, TXNIP, SEC63, RPLP1, ASNS, ARID2, MDM2, SESN2
